Organism: Mus musculus
Source: Enrichr library RNAseq Automatic GEO Signatures Mouse
Set type: genes differentially expressed between conditions of a GEO RNA-seq study

Up-regulated or higher (250):
Asb11, Cd209b, Insyn2b, Adgre1, Rps8-ps1, Fxyd1, Nlgn3, Ugt8a, Fmod, Myo1f, Cd84, Nrip2, C1qtnf7, Gm13835, Folr1, Tyrobp, Chdh, Cd3e, Ddo, Slc22a2, Igf2, Rnf152, Rps6-ps4, Atp13a5, Prlr,
Pcdh18, Ppm1e, Mas1, Il1b, Rbms3, Insc, Myo16, Clec4a1, Fam81a, Sema4d, Sp7, Nfam1, Hspa1b, Retnlg, Frmpd2, Fcgr2b, Brinp2, F13a1, Spi1, Slc8a2, Slc39a12, Gm12918, Retnla, Arhgap45, Abca8a,
A2m, Ptn, Atp13a4, Gpr27, Spta1, Kl, Mamdc2, Otx2, Cldn2, Ogn, Dpysl5, Rpl38-ps2, Hspa1a, Stmn4, Tnip3, Hrc, Gpr141, Cntn2, Rps23-ps2, Pet117, Aifm3, Anpep, Trpm3, Pld4, Clec10a,
Ttr, Ear2, Bin2, Sall1, Kcne4, Mcf2, Nkd1, Sptb, Srl, Cyb5r2, Adcy7, Fut9, Il7r, Slc6a20a, Tnfsf14, Ppp1r3c, Npy1r, Grm3, Vstm4, Unc80, GM14548, Cysltr2, Unc13c, Gm13167, Il34,
Mark1, Rasl10b, GM17535, Adamtsl1, Iqub, Rergl, Itgal, Usp2, Cd300c2, Pln, Nrxn2, Ipcef1, GM10722, Rasgrp1, Hspa12a, Gm11627, Ctss, Zic4, Dact1, Cx3cr1, Slc16a7, Gzma, Il2rb, Adamts15, Drc7,
Itgam, Rtn4rl1, Podxl2, Plppr4, Vipr1, Tfap2a, Hydin, Slc22a3, Hbb-bt, Plek, Vstm2a, Gpr20, Mpeg1, Speg, Cacna1d, Dmp1, Cd209a, Atp2a3, Atp1a2, Ppp1r14c, Cd48, Mgat3, Rgs6, Mrgprh, Nckap1l,
Vat1l, Spats2l, Nr2f1, Crispld2, Kcnk3, Ace2, Sorl1, Heyl, Styxl2, Prelp, Pin4-ps, C1s2, Atp2b3, Ptgir, Scart1, Inpp4b, Gm20481, RP24-545I11.1, Csf1r, Lamp5, Tigd4, Kcnma1, Ednra, Hjv, 4930444P10Rik,
Slc4a10, Slc38a11, Kcnb1, Klhl38, Bcl6, Arpp21, Gabrg2, Slc6a13, Ntrk2, Cntn1, AW011738, Asic2, Gpc3, Ltbp1, Gcnt4, Ncr1, Fcrl2, Mgl2, Atp1b2, Sobp, Clxn, Hbb-bs, Olfml1, Prob1, Tbx15,
Cd300ld, Nkx6-1, Cytip, Acss1, Mlc1, Htr2c, Gm6649, Ccdc88b, Dnah5, P2ry12, Tent5c, Clec4a3, Cybb, GM21738, Ppp2r2c, Scn4b, Cpne4, Ptger3, Sostdc1, Ca12, Mtss2, Scg2, Stx1b, Kcnj12, Gm11878,
Inmt, S100a9, Crhr2, Gucy2g, Amigo2, Or51e1, Ctnna3, Prickle2, Pdlim3, mt-Nd5, Arhgef25, Ptprc, Ccr2, Lbh, Syt1, Tlr8, Slc7a2, Kcne2, Tekt1, Ldb3, Npas4, Rpl10-ps1, Plxnb1, Ikzf1, Bsn

Down-regulated or lower (250):
Abcf2, Acot9, Acvrl1, Adcy4, Adgrf5, Adgrl4, Adm, Afap1l1, Agpat5, Akr1b8, Alyref, Angpt2, Ankrd13a, Anxa2, Anxa3, Ap2s1, Apba3, Apln, Arap3, Arhgap22, Arhgap8, Arsa, Asah1, Atp5f1e, Atp5mf,
Atp5mg, AU021092, Aurkaip1, Bcl10, Bcl6b, Bean1, Bnip3, Calm1, Calu, Capg, Card19, Cav1, Ccdc184, Ccng1, Cct5, Ccz1, Cd109, Cdc16, Cdc42ep3, Cdh5, Cdkl1, Chmp6, Clic1, Cmpk1, Colgalt1,
Commd9, Creb3, Creb3l4, Csf1, Cst6, Ctla2a, Ctps1, Ctsd, Ctsl, Cxcl12, Dcun1d5, Ddx28, Def6, Depp1, Dhh, Dram1, Ece1, Ecscr, Eda2r, Edn1, Eif1a, Eif2b5, Eif2s1, Eif3i, Eif3k,
Elob, Emc3, Emcn, Emp1, Eogt, Ephb4, Ercc1, Esam, Esd, Exoc5, Exoc6, Fam110c, Fam43a, Fez2, Fgd5, Fkbp5, Flt4, Ftl1, Fxyd5, Gars1, Gba1, Glipr2, Glrx3, Gm10177, Gm13736,
Gm4724, Gm9790, Gm9830, Gpx4, Gtse1, H60c, Hgsnat, Hmga1, Hmox1, Hscb, Hspa12b, Hspb1, Klhl4, Klhl5, Lamp1, Litaf, Lpin3, Lta4h, Ltbr, Ly75, M6pr, Mall, Map3k3, Med8, Mgmt,
Minpp1, Mgat2, Mrpl20, Mrpl33, Mtmr10, Mtmr2, Mydgf, Myl12a, Nadk, Niban2, Notch4, Nras, Odc1, P2ry2, Pam16l, Pecam1, Pfdn1, Pgam5, Pgpep1, Pgs1, Phlda3, Pim3, Pkm, Plin2, Plk2,
Plpp1, Plxna2, Pnp, Ppib, Ppp1r14b, Prdx4, Prnd, Prnp, Procr, Prom1, Prss23, Psmc3, Psmd4, Psmd8, Ptx3, Pxn, Rab11fip5, Ralb, Rars1, Rflnb, Rhoc, Rhoj, Rnd1, Rnh1, Robo4,
Ropn1l, Rpl13, Rpl27-ps3, Rpl29, Rpl36al, Rpl37, Rpl37a, Rpl41, Rpn2, Rps14, Rps18, Rps19, Rps28, Rps29, Rras2, S100a10, S100a6, S1pr1, Sat1, Scarf1, Sdcbp2, Sec13, Selenof, Sem1, Serpinh1,
Sertad1, Sgk1, Sgms1, Sgms2, She, Shroom2, Slc22a14, Slc2a1, Slc35e4, Slco1a5, Smpd3, Snrpd2, Sptlc1, Sptlc2, Srgn, Swap70, Taldo1, Tax1bp3, Tbcd, Tceal8, Tceal9, Tes, Tex264, Tfpi2, Thbd,
Thbs1, Tie1, Tle5, Tmem43, Tmsb4x, Tnfaip2, Tnfrsf12a, Tpbg, Tpm4, Trim16, Tspan5, Tspan9, Tubb2a, Tubb4b, Tubb6, Txnl1, Uchl1, Ulbp1, Vopp1, Vsig10, Vwa1, Wars1, Yy2, Zfp968, Znrf1

Gene list: View De-Differentiation Central Nervous GSE118731 1
Study: GSE118731
